# captopril-1488

Organism: Homo sapiens
Source: Harmonizome dataset CMAP Signatures of Differentially Expressed Genes for Small Molecules
Set type: small molecule perturbation
Association: gene-small molecule associations by differential expression of gene following small molecule perturbation
Measurement: gene expression by microarray

Increased expression (100):
- AAGAB (alpha and gamma adaptin binding protein)
- ABHD18 (abhydrolase domain containing 18)
- ACTN2 (actinin alpha 2)
- AKT2 (AKT serine/threonine kinase 2)
- ALDOB (aldolase, fructose-bisphosphate B)
- ALPK1 (alpha kinase 1)
- ANKRD40 (ankyrin repeat domain 40)
- APBB2 (amyloid beta precursor protein binding family B member 2)
- AQP9 (aquaporin 9)
- ARC (activity regulated cytoskeleton associated protein)
- ARHGAP26 (Rho GTPase activating protein 26)
- ARHGAP33 (Rho GTPase activating protein 33)
- ARHGEF17 (Rho guanine nucleotide exchange factor 17)
- BIN1 (bridging integrator 1)
- CCL22 (C-C motif chemokine ligand 22)
- CCNO (cyclin O)
- CD83 (CD83 molecule)
- CDC42BPA (CDC42 binding protein kinase alpha)
- CEP104 (centrosomal protein 104)
- CGA (glycoprotein hormones, alpha polypeptide)
- CHAC1 (ChaC glutathione specific gamma-glutamylcyclotransferase 1)
- CLDN11 (claudin 11)
- CLEC11A (C-type lectin domain containing 11A)
- CLSTN3 (calsyntenin 3)
- CUZD1 (CUB and zona pellucida like domains 1)
- CXADR (CXADR cell adhesion molecule)
- DEFB126 (defensin beta 126)
- DNAL4 (dynein axonemal light chain 4)
- DZANK1 (double zinc ribbon and ankyrin repeat domains 1)
- EGR1 (early growth response 1)
- EMC1 (ER membrane protein complex subunit 1)
- ENPP4 (ectonucleotide pyrophosphatase/phosphodiesterase 4)
- EXTL3 (exostosin like glycosyltransferase 3)
- FBXL7 (F-box and leucine rich repeat protein 7)
- FDPS (farnesyl diphosphate synthase)
- FLI1 (Fli-1 proto-oncogene, ETS transcription factor)
- GADD45G (growth arrest and DNA damage inducible gamma)
- GCNT1 (glucosaminyl (N-acetyl) transferase 1)
- GLIPR1 (GLI pathogenesis related 1)
- GPATCH3 (G-patch domain containing 3)
- GREB1 (growth regulating estrogen receptor binding 1)
- HMGA1 (high mobility group AT-hook 1)
- HOXB2 (homeobox B2)
- IFT54 (intraflagellar transport 54)
- IGF1R (insulin like growth factor 1 receptor)
- IGHG1 (immunoglobulin heavy constant gamma 1 (G1m marker))
- IRF2BP1 (interferon regulatory factor 2 binding protein 1)
- IRS2 (insulin receptor substrate 2)
- ITPR3 (inositol 1,4,5-trisphosphate receptor type 3)
- JRK (Jrk helix-turn-helix protein)
- KCNH2 (potassium voltage-gated channel subfamily H member 2)
- KCNK12 (potassium two pore domain channel subfamily K member 12)
- LRRC23 (leucine rich repeat containing 23)
- LYPD1 (LY6/PLAUR domain containing 1)
- MADCAM1 (mucosal vascular addressin cell adhesion molecule 1)
- MAPKBP1 (mitogen-activated protein kinase binding protein 1)
- MUC5B (mucin 5B, oligomeric mucus/gel-forming)
- NAIP (NLR family apoptosis inhibitory protein)
- NCR3 (natural cytotoxicity triggering receptor 3)
- NEAT1 (nuclear paraspeckle assembly transcript 1)
- NF1 (neurofibromin 1)
- NGLY1 (N-glycanase 1)
- NIPAL2 (NIPA like domain containing 2)
- OASL (2'-5'-oligoadenylate synthetase like)
- ODAD2 (outer dynein arm docking complex subunit 2)
- OR2F1 (olfactory receptor family 2 subfamily F member 1)
- OTUD4 (OTU deubiquitinase 4)
- PADI1 (peptidyl arginine deiminase 1)
- PGGHG (protein-glucosylgalactosylhydroxylysine glucosidase)
- PKNOX1 (PBX/knotted 1 homeobox 1)
- PLAGL1 (PLAG1 like zinc finger 1)
- PODNL1 (podocan like 1)
- POFUT1 (protein O-fucosyltransferase 1)
- POLR1F (RNA polymerase I subunit F)
- PRKAR1B (protein kinase cAMP-dependent type I regulatory subunit beta)
- RGS7 (regulator of G protein signaling 7)
- RHBG (Rh family B glycoprotein)
- RHEB (Ras homolog, mTORC1 binding)
- RPGR (retinitis pigmentosa GTPase regulator)
- RUFY3 (RUN and FYVE domain containing 3)
- S100A8 (S100 calcium binding protein A8)
- SCAPER (S-phase cyclin A associated protein in the ER)
- SCN10A (sodium voltage-gated channel alpha subunit 10)
- SFTPB (surfactant protein B)
- SLC67A1-AS (SLC67A1 antisense RNA)
- SPEG (striated muscle enriched protein kinase)
- SPHK2 (sphingosine kinase 2)
- TAOK1 (TAO kinase 1)
- TBC1D2B (TBC1 domain family member 2B)
- TCHH (trichohyalin)
- TLR5 (toll like receptor 5)
- TMEM80 (transmembrane protein 80)
- TPSAB1 (tryptase alpha/beta 1)
- TRAK1 (trafficking kinesin protein 1)
- WDR1 (WD repeat domain 1)
- XDH (xanthine dehydrogenase)
- ZFTRAF1 (zinc finger TRAF-type and ring finger containing 1)
- ZNF136 (zinc finger protein 136)
- ZNF219 (zinc finger protein 219)
- ZNF606 (zinc finger protein 606)

Decreased expression (100):
INF2, IRF2, C19orf73, RSPH14, GID4, ALOX12P2, ZNF248, IKZF5, FOXRED2, LTBP2, GNG4, ITGA2, HSD17B8, LSM14B, BBS7, GAMT, VASH1, CTC1, FBXL2, ZBTB48, MCC, GNG7, RNF126P1, STAG3L1, MEIS2,
NUDT18, PRMT7, CRY2, MYO1D, ZNF654, ARSB, LIN7A, EMSY, APBB3, IKBKE, TANC2, GNAZ, SKA1, MFSD11, ATAD5, PHC1, USP19, TRAIP, EFHD2, ZBTB22, EPPK1, STRN4, ZNF350, PGPEP1, IDI2-AS1,
H2AC14, NDST2, TMEM62, LGALS3BP, ZNF787, LINC00339, WFDC2, GBF1, LRP3, ZC3H3, EFNA3, PRKCE, WDR62, POLR3D, SIRT6, PLD2, MAST3, ARRB1, PACS1, FGD1, BAP1, ZNF442, IL22, CIDEC, IL17RA,
XK, BCL2L2, PMCH, PTPRU, ZNF34, PRPH, SERPINA5, ZNF211, ZNF254, PCSK7, ARHGEF26, KYAT1, FLJ22184, LOC257152, SNX16, RAB3IL1, OGDH, TDRD1, TAFAZZIN, TLN1, R3HCC1L, TCTN2, SLC9A1, ADTRP, IPO8
